# DMBI

Organism: Homo sapiens
Source: Enrichr library LINCS L1000 Chem Pert Consensus Sigs
Set type: genes differentially expressed after treatment with a drug or compound
Resource: https://maayanlab.cloud/sigcom-lincs/#/Download

Up-regulated or higher (244):
PTPRE, PHYH, IGFBP1, LBP, ADM, RCN1, ACTC1, PLEKHA5, HEBP1, UBE3B, QPCT, DDX3Y, P4HA1, PDGFRA, RPS4Y1, KDM3A, SPATA20, TMEM255A, AGR2, MYO6, SUB1, SLC37A4, TMEM45A, FOXF2, ASS1,
DEPTOR, TPBG, DOK5, TNFRSF17, RAP2B, CLDN10, FEZ1, GNPTAB, DSE, PEX11B, TFPI, MN1, FNBP1, CTH, FABP1, UGDH, SH3BP4, ABCC4, PFKM, KLF11, ARL4A, PTCH1, ABCA8, SLC26A3, MET,
MBP, CTSW, VLDLR, PROM1, UBAC1, KCNJ2, MB, CDK7, MFAP3L, CTSO, ZBTB20, G0S2, TARP, CFH, PTER, LDHA, MOSPD1, CHI3L1, ITM2A, HMOX1, CRISP3, C1S, SNAI2, MFF, EIF1AY,
STEAP3, SLAMF7, VAMP1, CHST2, SLC4A4, TSPO, FRZB, CPT1A, CCL19, GRSF1, NKG7, DNAJB1, NUDT4, KAZN, PYCARD, GPRC5B, ACSL5, ANXA4, SULT1C2, HPRT1, ASNS, CCNB2, ENPP4, MLPH, HERPUD1,
OPTN, DCAF6, ERBB4, PRUNE2, SCGB2A2, HSPA1A, VCAM1, RTN2, AGAP1, PSAT1, MAOB, ABL1, C1R, CA2, MBTPS1, NFATC3, PPFIBP2, SCYL3, SCGB2A1, EIF2AK1, DNAJB14, NDP, KLHL21, FBXL14, ACSM3,
SLC7A5, IL7, UGT2B15, CP, DENND1B, MRPS2, OLFM4, RDH14, NLGN4X, RAB40B, CXCL14, SLC6A8, LGR4, IKZF1, UGT2B28, SELL, XPOT, FBXW2, VAV3, ZNF12, ARMCX2, BCAS3, RHOBTB3, NEO1, ADGRG6,
SPINK2, LY75, DNASE1L3, MMP7, LXN, GTPBP8, HSD17B2, KRAS, DLK1, NR1D2, S100PBP, YPEL5, MGLL, LGR5, GNA11, NID2, CLU, PLCL2, PGRMC2, TCIM, KDM5D, APOBEC3G, CXCL12, JCHAIN, TPD52L1,
C2CD2, MYOM2, FBLN5, CHAC1, GLB1, OBSL1, EEF1A2, CHEK2, NPY1R, HERC5, IDO1, IER5, PSMD2, CYBA, CCNG2, IQGAP2, AMIGO2, OLFM1, CDC25B, FZD2, SCGB1D2, PLIN2, CHST15, SMPX, ZSCAN18,
RASGRP1, SLC3A1, DKK1, PPP1R3C, STC2, GALNT10, SERPINE2, AGTR1, IARS2, BTN3A2, SMARCA2, LTBP1, CRBN, LGALS3, BAG3, CHST12, MTCL1, PTPN3, LY6E, CEACAM7, VTCN1, GDF15, DDIT4, DCN, EFHD1,
KYNU, APPBP2, FTH1, BTN3A3, TLE1, DSP, CBX3, CCDC92, NCALD, SH3YL1, TSPAN12, ITGA4, GMPR, NTRK2, CYP1B1, GPR107, PDE4A, PENK, REEP1

Down-regulated or lower (246):
ABHD11 ABR ACLY ADAM10 ALB ALCAM ALDH3A2 ANPEP ANXA3 AP1S2 APOLD1 AREG ARID4B ATAD2 ATP6V0E2 B4GALT1 BASP1 BCAP29 BCL6 BEX1 BTG3 C3AR1 CADM1 CAPZB CARHSP1
CCN1 CCN2 CCNC CDK2 CES1 CETN2 CFAP20 CHD7 CHGB CHN1 CHORDC1 CHP1 CIAO2B CLDN1 CLEC5A COL10A1 COL9A3 CORO1C CPNE1 CRH CRIP2 CRK CSNK1A1 CTSB CTTN
CXADR CYB561 CYB5A CYP4B1 DCBLD2 DHCR7 DIO2 DOCK4 DPYSL3 DUSP1 E2F2 EGR1 EHBP1 EIF2S3 EIF4G1 EIF5 ELAVL1 ELOVL5 EPAS1 EPS8L1 ERF EXOC5 FABP5 FAM107A FASN
FCGR2A FDX1 FGFBP1 FKBP5 FLRT3 FRMD4B GAB2 GABPB1 GABRE GADD45B GANAB GJA1 GLUL GM2A GNA13 GNAS GOLT1B GPRC5A GRB2 GSN GSTP1 HBEGF HIPK3 HMGCS1 HSD17B7
HSP90AA1 HSPD1 ID1 IDI1 IER3 IFT57 IGFBP2 IL13RA2 INHBB IRS2 KCNJ15 KCNK3 KLF6 KLF9 KLK10 KLK11 KLK5 KLK6 KLK7 KPNA4 KRT17 KRT7 LDLR LMO3 MAFB
MAGEA1 MAGEA11 MAGEA12 MAGEA3 MAGEA6 MAPK14 MBD2 MCAM MCL1 ME2 MGAM MKNK1 MMP11 MRPL42 MRPL57 MRPS16 MS4A6A MSLN MSMB NEBL NFIB NKX2-1 NOLC1 NPIPB3 NR2F1
NSDHL NTM NUP85 OLFML2A OLR1 OSBPL10 OTULINL PAX5 PCDH9 PCP4 PDE8B PEG10 PELI1 PER1 PFN2 PHACTR4 PLAU PMEPA1 POLR2K POSTN PPL PSMA7 PTBP2 RAB11FIP1 RALB
RAMP1 RDX REG1A RGCC RGS13 RGS5 RIN2 RNH1 RRS1 S100P SAMHD1 SAT1 SCD SCEL SCNN1A SEC14L2 SEMA3A SEMA3B SERPINB2 SERPINB3 SERPINB8 SERPINF1 SFRP1 SFTPA2 SFTPB
SFTPC SFTPD SIK1 SINHCAF SLC2A3 SLC2A5 SLPI SMC1A SMCO4 SNX7 SOBP SPARC SPON1 SPRR1B SPRR3 SRSF1 SRSF5 SSR3 TACSTD2 TAF9B TCF12 TCF4 TFDP1 TFF3 TGFBR2
THBS1 TIMM8B TIMP3 TIPARP TLR2 TM4SF1 TM7SF2 TMEM135 TMEM50B TMT1A TOP1 TREM1 TTPAL TUBB2A TWIST1 UQCRH VSIG4 WSB1 YME1L1 ZEB1 ZNF185
